# CPC019 PC3 24H-BRD-K17953061-10.0

Organism: Homo sapiens
Source: Enrichr library LINCS L1000 Chem Pert
Set type: genes differentially expressed after treatment with a drug or compound
Resource: https://clue.io/

Up-regulated or higher (108):
ABCC6 ABR ADIPOR2 AGER AHCYL2 ANK1 ARHGAP19 ARHGAP22 ARHGAP33 ARHGAP35 ATP8A2 ATXN1 BBIP1 BIRC3 CACNA1G CALU CASP1 CCNC CEP164 CLOCK CMAS CNPY2 COCH COLQ DOCK6
EID1 ELSPBP1 GABBR2 GLO1 HACL2 HNRNPA3 ICA1 ID4 IFNW1 IFT81 IGF2R IGFALS IL27RA INPP5D IQCH ITCH ITGB5 ITIH4 KCNA3 KCNJ12 KIF22 KLK13 KRT16 KRT31 L1CAM
LAIR2 LAMP2 LGR4 MAPRE3 MRPL24 NFIB NOS2 NOTCH2 NOX4 NPAS2 NPM1 NPM3 NPR2 NPR3 NPTN NR4A3 NRP1 NRXN3 NSUN6 NUDT18 PBX1 PHC1 PKLR PLCE1 PMEPA1
PPFIBP2 PPIA PRAMEF11 PRDM5 PRDM9 PRKCI PRR16 PTMA QKI RAB3GAP2 RASA1 RERE RETSAT SEC63 SLC17A7 SLC27A3 TAF1D TAOK2 TBXA2R TCF3 TCP10L3 TCP11L1 TEAD3 TFCP2 TGM2
TIMP3 TM4SF1 TMEM62 TRPM3 WDR59 WSB1 ZFAND5 ZNF132

Down-regulated or lower (172):
APOBR, CDK2, BNC2, CES3, STXBP2, CENPC, FAM149A, NAXD, ADAM10, SOCS2, METRN, HOXA11, C10orf95, GYS1, DHRS2, COPB2, APEH, ABHD2, C8A, ATXN7L1, CHN2, EML3, FGF20, BCAT1, ATRX,
TIMP2, AMACR, UBE2J1, AAGAB, KLHL21, EEF1D, FBXO11, MYL9, BNIP3L, HEBP1, ARIH2, ELF5, HOOK1, CCHCR1, CREB3L1, ELK4, BBS4, CD86, COL5A1, DNASE1L1, FKBP1A, CD84, SMNDC1, CDC14B, DAXX,
FBXL6, CCL19, CA12, NNT, CALM1, AQP1, ARPC2, BTC, CCPG1, YJU2, C2, TCERG1, ASXL2, IL16, PLEKHM1, B3GALT1, CA14, CDKN2A, DSP, JMJD6, CHD9, DIAPH1, CYLD, GNPDA1, PARP1,
LAMP5, DICER1, FIS1, FOXK2, HOXA5, FBXO46, CCN2, DSG2, DNAJC9, ARID5B, TBP, DNALI1, PLS1, EED, NT5DC2, TSPAN4, AHNAK, ESRRA, AKR1C1, AURKA, PPP2R3C, CCL18, EHBP1, AMZ2, EIF2B3,
BHLHE40, ATF6, IQGAP1, HLA-B, CANT1, CCL5, HFE, AP1M2, OARD1, CEP83, CEP85, CHIC2, CEACAM7, HIKESHI, CHMP6, CNTLN, C1GALT1, FCAR, GAS2, BLK, GRB10, IFNA2, TP53, CHRNA6, ACACB,
AIM2, PPAT, LYRM1, ABCA6, DNAJB4, HLA-DRB6, EPS8L1, FBXO38, AMDHD2, COL11A2, PRR7, SYNGR3, QTMAN, SLC35F2, DAG1, SH3BP5, NIPSNAP1, ARL1, ANXA11, ABCF1, HRH4, CDV3, CEP97, CACNB1, GNB5,
ACSBG1, ATP9A, STX4, CSPP1, ARHGAP28, CARMIL1, ZNF91, PHGDH, CNOT4, CCT3, ARHGAP25, CDK6, DUSP3, HLTF, HLF, ATP5MG, ASB4, ADRA1A, ARF6, LINC00574, CSNK1A1, CFLAR
